Set: Lumateperone (tosylate)_RPMI-7951
Species: Homo sapiens
Database: Harmonizome dataset Tahoe Therapeutics Tahoe 100M Perturbation Atlas
Description: Lumateperone (tosylate) perturbation in RPMI-7951 cell line (Tahoe Therapeutics)
Set type: drug perturbation
Association: gene-drug perturbation associations by differential expression of gene following drug perturbation
Measurement: gene expression by RNA-seq

Increased expression (100):
- CDH13 (cadherin 13)
- HDAC9 (histone deacetylase 9)
- TGFBI (transforming growth factor beta induced)
- SP100 (SP100 nuclear body protein)
- PARP14 (poly(ADP-ribose) polymerase family member 14)
- B2M (beta-2-microglobulin)
- ABL2 (ABL proto-oncogene 2, non-receptor tyrosine kinase)
- ITPR1 (inositol 1,4,5-trisphosphate receptor type 1)
- HSP90AA1 (heat shock protein 90 alpha family class A member 1)
- EGR1 (early growth response 1)
- HLA-B (major histocompatibility complex, class I, B)
- LOC102724023 (glutamine amidotransferase class 1 domain containing 3B)
- STAT1 (signal transducer and activator of transcription 1)
- KCNMA1 (potassium calcium-activated channel subfamily M alpha 1)
- COL1A1 (collagen type I alpha 1 chain)
- SQSTM1 (sequestosome 1)
- NAV1 (neuron navigator 1)
- TENT5A (terminal nucleotidyltransferase 5A)
- TRIO (trio Rho guanine nucleotide exchange factor)
- AGAP1 (ArfGAP with GTPase domain, ankyrin repeat and PH domain 1)
- EIF2AK2 (eukaryotic translation initiation factor 2 alpha kinase 2)
- SERPINE1 (serpin family E member 1)
- CADM1 (cell adhesion molecule 1)
- SPOCK1 (SPARC (osteonectin), cwcv and kazal like domains proteoglycan 1)
- EML5 (EMAP like 5)
- ARL4C (ARF like GTPase 4C)
- HSP90B1 (heat shock protein 90 beta family member 1)
- SPARC (secreted protein acidic and cysteine rich)
- SPTBN1 (spectrin beta, non-erythrocytic 1)
- FHIT (fragile histidine triad diadenosine triphosphatase)
- IFIH1 (interferon induced with helicase C domain 1)
- IGFBP3 (insulin like growth factor binding protein 3)
- FBXO32 (F-box protein 32)
- RIGI (RNA sensor RIG-I)
- ZBTB38 (zinc finger and BTB domain containing 38)
- PPP1R15A (protein phosphatase 1 regulatory subunit 15A)
- MAGI2 (membrane associated guanylate kinase, WW and PDZ domain containing 2)
- HIVEP2 (HIVEP zinc finger 2)
- RSAD2 (radical S-adenosyl methionine domain containing 2)
- ZC3HAV1 (zinc finger CCCH-type containing, antiviral 1)
- RND3 (Rho family GTPase 3)
- ADM (adrenomedullin)
- AKAP12 (A-kinase anchoring protein 12)
- LRMDA (leucine rich melanocyte differentiation associated)
- HLA-A (major histocompatibility complex, class I, A)
- TMEM178B (transmembrane protein 178B)
- LPP (LIM domain containing preferred translocation partner in lipoma)
- DST (dystonin)
- RALY (RALY heterogeneous nuclear ribonucleoprotein)
- JARID2 (jumonji and AT-rich interaction domain containing 2)
- EXT1 (exostosin glycosyltransferase 1)
- CXCL8 (C-X-C motif chemokine ligand 8)
- CALR (calreticulin)
- IER3 (immediate early response 3)
- ZHX2 (zinc fingers and homeoboxes 2)
- SLIT2 (slit guidance ligand 2)
- ABTB2 (ankyrin repeat and BTB domain containing 2)
- IFIT3 (interferon induced protein with tetratricopeptide repeats 3)
- FAT1 (FAT atypical cadherin 1)
- EPSTI1 (epithelial stromal interaction 1)
- COL5A1 (collagen type V alpha 1 chain)
- RNF213 (ring finger protein 213)
- IFI44L (interferon induced protein 44 like)
- HSPA5 (heat shock protein family A (Hsp70) member 5)
- SAMD9 (sterile alpha motif domain containing 9)
- ATXN1 (ataxin 1)
- EGFR (epidermal growth factor receptor)
- IMMP2L (inner mitochondrial membrane peptidase subunit 2)
- MYOF (myoferlin)
- IRF1 (interferon regulatory factor 1)
- HLA-E (major histocompatibility complex, class I, E)
- BNIP3L (BCL2 interacting protein 3 like)
- SFTPA2 (surfactant protein A2)
- WWOX (WW domain containing oxidoreductase)
- BIRC3 (baculoviral IAP repeat containing 3)
- APLP2 (amyloid beta precursor like protein 2)
- IFIT2 (interferon induced protein with tetratricopeptide repeats 2)
- LPCAT2 (lysophosphatidylcholine acyltransferase 2)
- SLC39A14 (solute carrier family 39 member 14)
- GLS2 (glutaminase 2)
- FGFR1 (fibroblast growth factor receptor 1)
- COL5A3 (collagen type V alpha 3 chain)
- GADD45B (growth arrest and DNA damage inducible beta)
- TPT1 (tumor protein, translationally-controlled 1)
- LRRC23 (leucine rich repeat containing 23)
- CAMTA1 (calmodulin binding transcription activator 1)
- ERRFI1 (ERBB receptor feedback inhibitor 1)
- SLC4A7 (solute carrier family 4 member 7)
- IER2 (immediate early response 2)
- MX1 (MX dynamin like GTPase 1)
- FOSB (FosB proto-oncogene, AP-1 transcription factor subunit)
- TNNC1 (troponin C1, slow skeletal and cardiac type)
- PMP22 (peripheral myelin protein 22)
- IFI16 (interferon gamma inducible protein 16)
- JUN (Jun proto-oncogene, AP-1 transcription factor subunit)
- HSPH1 (heat shock protein family H (Hsp110) member 1)
- LARS1 (leucyl-tRNA synthetase 1)
- H2AC6 (H2A clustered histone 6)
- FRMD5 (FERM domain containing 5)
- BAZ1A (bromodomain adjacent to zinc finger domain 1A)

Decreased expression (100):
- FN1 (fibronectin 1)
- GAPDH (glyceraldehyde-3-phosphate dehydrogenase)
- VIM (vimentin)
- STC1 (stanniocalcin 1)
- CD44 (CD44 molecule (IN blood group))
- ZNF292 (zinc finger protein 292)
- PGK1 (phosphoglycerate kinase 1)
- NDRG1 (N-myc downstream regulated 1)
- SNAP25 (synaptosome associated protein 25)
- ITGB1 (integrin subunit beta 1)
- KMT2E (lysine methyltransferase 2E (inactive))
- CENPF (centromere protein F)
- PKM (pyruvate kinase M1/2)
- ANKRD28 (ankyrin repeat domain 28)
- MT2A (metallothionein 2A)
- GOLGA4 (golgin A4)
- PTPN14 (protein tyrosine phosphatase non-receptor type 14)
- HIF1A (hypoxia inducible factor 1 subunit alpha)
- TGM2 (transglutaminase 2)
- SMC4 (structural maintenance of chromosomes 4)
- WWTR1 (WW domain containing transcription regulator 1)
- NAMPT (nicotinamide phosphoribosyltransferase)
- FNDC3B (fibronectin type III domain containing 3B)
- SETD5 (SET domain containing 5)
- ATP2B1 (ATPase plasma membrane Ca2+ transporting 1)
- NPAS2 (neuronal PAS domain protein 2)
- TOP2A (DNA topoisomerase II alpha)
- RTN4 (reticulon 4)
- COPA (coat protein complex I subunit alpha)
- PALM2AKAP2 (PALM2 and AKAP2 fusion)
- DOCK5 (dedicator of cytokinesis 5)
- RBPJ (recombination signal binding protein for immunoglobulin kappa J region)
- FKBP1A (FKBP prolyl isomerase 1A)
- CTNNB1 (catenin beta 1)
- LOC112694756 (uncharaterized LOC112694756)
- RNF24 (ring finger protein 24)
- HPCAL1 (hippocalcin like 1)
- TPX2 (TPX2 microtubule nucleation factor)
- DSCAM (DS cell adhesion molecule)
- GSK3B (glycogen synthase kinase 3 beta)
- TFG (trafficking from ER to golgi regulator)
- LRRFIP2 (LRR binding FLII interacting protein 2)
- ELL2 (elongation factor for RNA polymerase II 2)
- HMGA2 (high mobility group AT-hook 2)
- MKI67 (marker of proliferation Ki-67)
- CEMIP (cell migration inducing hyaluronidase 1)
- GPCPD1 (glycerophosphocholine phosphodiesterase 1)
- AFAP1 (actin filament associated protein 1)
- FLNB (filamin B)
- ZNF148 (zinc finger protein 148)
- SPRED1 (sprouty related EVH1 domain containing 1)
- ZEB1 (zinc finger E-box binding homeobox 1)
- DIAPH3 (diaphanous related formin 3)
- ASPH (aspartate beta-hydroxylase)
- NRP1 (neuropilin 1)
- ANKRD17 (ankyrin repeat domain 17)
- CDCP1 (CUB domain containing protein 1)
- SBF2 (SET binding factor 2)
- ACTN4 (actinin alpha 4)
- ZBTB20 (zinc finger and BTB domain containing 20)
- RASSF8 (Ras association domain family member 8)
- ZFAND6 (zinc finger AN1-type containing 6)
- ECT2 (epithelial cell transforming 2)
- SEPTIN7 (septin 7)
- PHLDA1 (pleckstrin homology like domain family A member 1)
- SEC31A (SEC31 homolog A, COPII component)
- YWHAZ (tyrosine 3-monooxygenase/tryptophan 5-monooxygenase activation protein zeta)
- PTK2 (protein tyrosine kinase 2)
- HP1BP3 (heterochromatin protein 1 binding protein 3)
- BIRC6 (baculoviral IAP repeat containing 6)
- ASPM (assembly factor for spindle microtubules)
- NUMB (NUMB endocytic adaptor protein)
- BRWD3 (bromodomain and WD repeat domain containing 3)
- NUP58 (nucleoporin 58)
- PHC2 (polyhomeotic homolog 2)
- TMEM39A (transmembrane protein 39A)
- ERO1A (endoplasmic reticulum oxidoreductase 1 alpha)
- RNF145 (ring finger protein 145)
- TBL1XR1 (TBL1X/Y related 1)
- ARPC2 (actin related protein 2/3 complex subunit 2)
- MBNL1 (muscleblind like splicing regulator 1)
- PDPK1 (3-phosphoinositide dependent protein kinase 1)
- UBR5 (ubiquitin protein ligase E3 component n-recognin 5)
- WNT5A (Wnt family member 5A)
- MKLN1 (muskelin 1)
- CALD1 (caldesmon 1)
- QKI (QKI, KH domain containing RNA binding)
- FAM162A (family with sequence similarity 162 member A)
- ADAM17 (ADAM metallopeptidase domain 17)
- ANKH (ANKH inorganic pyrophosphate transport regulator)
- RBM39 (RNA binding motif protein 39)
- KIF4A (kinesin family member 4A)
- ANKRD11 (ankyrin repeat domain 11)
- PIAS1 (protein inhibitor of activated STAT 1)
- SOCS5 (suppressor of cytokine signaling 5)
- UBA6 (ubiquitin like modifier activating enzyme 6)
- LCORL (ligand dependent nuclear receptor corepressor like)
- PNISR (PNN interacting serine and arginine rich protein)
- CKAP2 (cytoskeleton associated protein 2)
- WASF2 (WASP family member 2)
